Aminocaproic Acid-2000 mg/kg in Water-Rat-Kidney-3d
Rattus norvegicus, Enrichr library DrugMatrix

Set type: genes differentially expressed in rat or human cells and tissues after a compound
Resource: https://ntp.niehs.nih.gov/drugmatrix/

Up-regulated or higher (341):
Atf3, Atp5po, Eif5, Spp2, Psph, Ei24, Amhr2, Pabir1, Txnl4b, Cideb, Tns1, Cdc50a, Mrpl53, Gclc, Ppcs, L3hypdh, Slc7a7, Tmem205, Vps51, Dync2li1, Pc, C7h8orf82, Tmem11, Pmvk, Grhpr,
Btg2, Mrpl28, Gpx3, Fads3, Pacc1, Scoc, Rps19, RGD1564906, Ttc1, Tmcc2, Lage3, Pgcka1, Ube2z, Pkp4, Ehd1, Nme2, Acat1, Dao, Nme3, Prodh2, Kgd4, Snx2, UGT1A6, Arhgap39, Ephx1,
Tmem126a, Rps6, Adi1, Akr1a1, Sert1, Psat1, Tbca, Serf2, Uqcrh, Psma6, Apcs, Rab5if, Proc, Degs1, Nsf, Gda, Syncrip, Eef1b2, Rbm8a, Tmem176a, Nfe2l2, Hmgn1, RT1-Da, Skic8, Psmd3,
Aifm1, Vps29, Habp4, Acss2, Cops6, Dohh, Larp7, Psma4, Mrps9, Sypl1, Dnajc8, Ndufa5, Appl1, Lhpp, Ndufa3, Mtx2, Slc6a8, Adtrp, Cks2, Rnf10, Hspe1, Dync1li2, Rarres2, Lamtor2, Ankmy2,
Nit1, Acta2, Mrps14, Ddi2, C18h18orf32, Mrps30, Atg101, Lamp1, Fam107b, Yipf5, Mob4, Slc37a4, Aldh6a1, Fam20c, Apoo, B3galnt1, Acaa1b, Rpl21, Wdr1, Eif3g, Tacr1, Coa5, Slc25a45, Atrnl1, Carhsp1,
Fmo1, Wdr18, Tsen34, Cib1, Secisbp2l, Ehhadh, Thap3, Mrpl43, Dnaja2, Cmbl, Manba, Ppp2r2d, Fos, Ctsl, Ccng1, Ncbp1, Nlgn2, Ctsh, Arid2, Khk, Necap1, Neurl2, Vegfa, Psmb4, Lyz2,
Slc34a2, Smad5, Mrps23, Ndufb11, Gbe1, Src, Pan3, Calml4, Uqcc2, Zfx, Kmo, Krt7, Rnf5, Btf3, Tardbp, Prelid1, Ccl6, Park7, Comt, Xylb, Fbxw5, Kmt2b, Trpc4ap, Med20, Pck1,
Washc3, Dusp7, Rbbp6, Memo1, Akr7a3, Trappc1, Chmp6, Cx3cl1, Dnpep, Pccb, Kif21a, S100a16, Atp6v1c1, Gspt1, Adamts1, Mrpl41, Pecr, Mtarc2, Cox14, Zfp644, Cd99l2, Rtl8a, Rbbp7, Pbld1, Ezr,
Mrps35, Col6a3, Samm50, Nek9, Dnajc15, Utp3, Cyb5b, Gsta3, Pxmp2, Zfp36l1, Cnppd1, Banf1, Fn3k, Ddc, Arl2bp, Cd74, Rrp1, Lman1, Pfdn1, Rela, Stt3b, Mxd4, Mmp2, Cubn, Fads1,
Gstp1, Rhog, Selenof, Larp4b, Hprt1, Fam162a, Snrpb, Polr1c, Sdcbp, Rrbp1, Cln6, Odc1, Nipsnap1, Abhd17c, Arl8b, Ubl3, Mrps25, Dpp7, Cstb, C13h1orf115, Sar1b, Rps10, Fuca1, PTHR1, Gar1,
Rps3a, Ppp1ca, RGD1563521, Mgmt, Msrb1, Pcbp1, Psmd4, Ptcd3, Gsta2, Rps11, Prxl2b, Txn1, Slc3a2, Rps20, Bkgd, Ciao2a, Nubp1, Nsmaf, Tmem147, Psma2, Klc4, Golga4, Commd8, Tubb4b, Cox19,
Bnip3l, Tceal8, Srsf5, Adora3, Ggh, Cmtr1, Grpel1, Nfib, Atp5f1c, Sertad1, C13h1orf116, Nsmce2, Alad, Lyplal1, Bag3, Atp5mc3, Parp16, Tollip, Mdh1, Slc25a4, Cic, Zfand6, Rsrc2, Rhoc, Cdh1,
Grn, Wbp2, Copb2, Sod1, Yipf1, Atp5f1d, Cltrn, Cotl1, Acsm2, Slc17a5, Smap2, Decr1, Iah1, Glrx3, Sccpdh, Tspan3, Hbs1l, Mllt6, Plac8, Mrps33, Maf, Slc40a1, Cryz, Mbd3, Mrps11,
Mrpl16, Fbxo9, Pkig, Slc35b3, Tatdn2, Manbal, Upb1, Ttc13, Mdh2, Slc7a12, Cd63, Kifc1, Scp2, Gars1, Rnf19a, Timm8a1

Down-regulated or lower (259):
Aadat, Acaa2, Acadm, Actl6a, Acy1, Agxt2, Ahcy, Ak3, Akr1b1, Anpep, Anxa1, Anxa5, Atp1b1, Atp1b3, Atp5mc1, Atp5mc2, Atp5pb, Atp6ap2, Atp6v0e2, Atp6v1a, Bckdhb, Bola3, Bri3, Bud31, Bzw1,
C10h5orf15, C1h11orf58, Ca2, Capg, Cdkn1c, Ces1c, Cfl1, Chd1l, Chkb, Churc1, Cisd1, Clcnka, Cltc, Cnn3, Col18a1, Col27a1, Col4a1, Col4a5, Copa, Copz1, Cox5a, Cox7b, Cryab, Csrp1, Ctsd,
Cul3, Cycs, Dapk1, Dcn, Dcxr, Ddx6, Dek, Dio1, Dlat, Dpp4, Dstn, Dus1l, Dynll1, Echs1, Eci3, Egf, Enpep, Entpd4, Epcam, Ephx2, Espn, Etnk1, Fam98c, Fbp1, Fh,
Flna, Fmo3, Fth1, Furin, Fxyd2, G6pc1, Galnt11, Gamt, Gatm, Gc, Gclm, Gdi2, Gfm1, Glmp, Glod5, Glul, Gp2, Grem1, Gss, Gstm1, Gstt3, Gucy1b2, Guk1, H1f0, Hadhb,
Hao2, Herpud1, Hmgn3, Hnmt, Hnrnpa1, Hnrnpk, Hoga1, Hp1bp3, Hpn, Hsbp1, Ibsp, Igfbp3, Igfbp5, Ip6k1, Isyna1, Itgb1, Itm2c, Jade1, Kansl2, Kiaa1191, Klc2, Klf9, Pnp, Lamp2, Ldha,
Ldhal1, Lmcd1, LOC103690178, LOC690109, Lrp2, Lrpprc, Lsm5, Lsp1, Macrod1, Mal2, Mgp, Mogs, Mpc1, Mpnd, Mpp1, Mrpl18, Mrpl4, Mrpl52, Mrps24, Myh9, Myo5b, Ndfip1, Ndufb10, Ndufb8, Ndufs2,
Ndufv2, Nedd4, Nid2, Nit2, Nnt, Npm1, Nrep, Nudt4, Ostf1, Pah, Papolb, Pdcd6ip, Pdk2, Pfdn5, Pgk1, Pgrmc1, Phb2, Pitpnb, Pitpnm1, Pklr, Plcg1, Plpp3, Pmpca, Ppp1cb, Ppp1cc,
Ppp2r1b, Ppp3ca, Prdx2, Prss8, Rab11a, Rab17, Rab29, Rab6a, Rap1gap, Rbm4b, Rdh16, Retsat, RGD1561181, Rheb, Rida, Rmnd5a, Rnaset2, Rpl10, Rpl10a, Rpl23, Rpl29, Rpl39, Rps17, S100a1, S100a4,
Sae1, Scarb1, Sdhd, Selenbp1, Selenop, Selenow, Serp1, Slc19a1, Slc22a12, Slc25a10, Slc25a3, Slc25a30, Slc27a2, Slc38a2, Slc39a8, Slc6a18, Slco1a1, Smpd1, Snn, Snrnp27, Snx3, Snx6, Sostdc1, Sparc, Spp1,
Sptbn1, Ssbp3, Stmn1, Stmp1, Tceal9, Tfam, Thada, Thrap3, Timcc, Tmed2, Tmed9, Tmem252, Tmem50b, Tmem51, Tmlhe, Tnc, Tnfsf12, Tpcn1, Tprg1l, Tram1, Trappc6a, Tsc22d1, Tspan8, Txnip, Ube2b,
Umod, Use1, Uso1, Vdac2, Vps25, Wdr13, Wls, Yae1, Ybx1
